Set: Genes Down-Regulated In iSPNs Of zQ175DN Vs WT PMID32681824
Species: Mus musculus
Database: Enrichr library HDSigDB Mouse 2021
Study: PMID:32681824
Set type: gene signatures collected for Huntington's disease research
Resource: https://www.hdinhd.org/

Genes (412):
Abi1, Abi2, Ablim2, Acap2, Actn2, Adam23, Adcy5, Adcy9, Adgrb1, Adgrb3, Adgrl3, Adora2a, Aff3, Ahi1, Akap6, Akap8l, Akap9, Alcam, Ankrd11, Ankrd13a, Anks1b, Ano3, Ap2b1, Arel1, Arglu1,
Arhgap10, Arhgap32, Arid3b, Arl15, Arpp19, Arpp21, Atf6, Atp2a2, Atp2b1, Atp6v0b, Atp6v1h, Atxn1, Auts2, B3galt1, Bach2, Baiap2, Bcl11b, Bcl2, Bcr, Braf, Brinp1, Btaf1, C2cd5, Cacna1e, Cacna2d3,
Cacnb2, Cacng3, Cacng4, Camk1d, Camk2a, Camk2b, Camk4, Camkk2, Camkv, Cap1, Cap2, Ccdc88c, Ccnt2, Cdh11, Cdh8, Cdh9, Cdk17, Cdkl5, Celf1, Celf2, Celf3, Celf5, Chn1, Chrm3, Chst11,
Chsy3, Ckb, Clvs1, Cnksr2, Cnr1, Cntn4, Cntn5, Cobl, Coro2b, Cpe, Cracdl, Crocc, Csmd3, Cttnbp2, Cx3cl1, Cyld, Dab1, Dach1, Dcc, Dclk1, Dgkb, Dgkh, Diaph2, Dip2b, Dip2c,
Dlg1, Dlg2, Dlg4, Dlgap2, Dnajc1, Dock4, Dpy19l3, Drd2, Dusp14, Elapor1, Elmo1, Elmod1, Eml5, Epb41l1, Epha7, Erc2, Etnk1, Etv5, Fam110b, Fam184b, Fgf14, Fnbp1l, Foxo1, Foxp1, Fras1,
Frmd4b, Frmd6, Fus, Gabra4, Gabrd, Gabrg3, Galnt17, Galnt18, Garem1, Gli3, Gnal, Gnao1, Gnb5, Gng7, Gphn, Gpm6b, Gpr137c, Gpr158, Gpr63, Gpr88, Gprin3, Gria2, Gria3, Grik2, Grin2b,
Grm1, Grm3, Grm5, Grm7, Gsg1l, Gsk3b, Hecw2, Hivep2, Homer1, Hs3st5, Hs6st3, Hspa4, Htr4, Il1rapl1, Inf2, Iqgap2, Itga9, Itpka, Itpr1, Jak2, Jarid2, Jcad, Jmjd1c, Kalrn, Kcnab1,
Kcnd2, Kcnh4, Kcnip2, Kcnip3, Kcnk2, Kcnq5, Kctd1, Kctd16, Kctd17, Kdm3a, Kdm7a, Klhl2, Ldlrad4, Lmo2, Lmo7, Lrrc1, Lrrc7, Lrrk2, Lzts3, Man2a1, Mapk4, Mark1, Mark2, Matk, Mbnl1,
Mbnl2, Mbtd1, Mdga2, Meis2, Mink1, Mllt3, Mmp16, Mtcl1, Myo5a, Myt1l, Naaladl2, Nap1l1, Nbea, Nckap1, Ndfip2, Ndrg4, Nebl, Nedd4l, Negr1, Nell1, Neto1, Neto2, Nexn, Ngef, Nin,
Nlgn1, Nnat, Npas2, Nptn, Nrg1, Nrxn3, Ntm, Ntrk2, Ntrk3, Osbp2, Osbpl8, Otud7a, P4ha1, Pard3, Pcdh17, Pcdh7, Pcmtd1, Pcp4, Pcsk2, Pde10a, Pde1b, Pde1c, Pde4a, Pde4b, Pde7b,
Pde8b, Pdp1, Pdzd2, Peli1, Penk, Per1, Per2, Pfkfb3, Phactr1, Phf24, Pitpnc1, Pja2, Plcb1, Pld5, Plk2, Plp1, Plppr4, Pmepa1, Pnisr, Ppp1r16b, Ppp1r1a, Ppp1r1b, Ppp1r9a, Ppp2r2a, Ppp3ca,
Ppp4r4, Prelid3a, Prickle1, Prkcb, Prkd1, Psd3, Psip1, Ptk2b, Ptpn5, Ptprd, Ptprn, R3hdm1, R3hdm2, Rab3c, Rabgap1l, Ralgapa2, Ranbp2, Rap1gap, Rarb, Rasal2, Rasgef1a, Rasgrp2, Rbfox1, Rbfox2, Rbms3,
Rcan2, Reln, Rerg, Rgs17, Rgs20, Rgs7bp, Rgs9, Rhbdl3, Rhobtb2, Ric8b, Ripor2, Rnf112, Rnf150, Rock2, Ror1, Rps6ka5, Rxrg, Ryr1, Ryr3, Samd5, Scmh1, Scn3a, Scn4b, Sec14l1, Sfpq,
Sgip1, Sgk1, Sgk3, Sh3rf2, Shc3, Shisa9, Sik2, Sik3, Sipa1l1, Slc1a1, Slc22a23, Slc24a2, Slc25a25, Slc2a13, Slc35f1, Slc4a4, Slc6a6, Slc8a3, Slit3, Slmap, Smad4, Smyd3, Snca, Sntb2, Sorbs1,
Sorbs2, Sorcs2, Spock3, Spred1, Spred2, Sptbn1, Srgap1, Srpk1, Srrm2, Srrm3, Srrt, Srsf7, Ssbp4, St6galnac5, Stk32a, Strn, Svil, Sybu, Syne1, Synpo2, Syt1, Syt6, Tacc1, Tbc1d8, Tcaf1,
Tgfa, Thrb, Thsd7a, Tle4, Tlk1, Tmem191, Tnik, Tpm1, Traip, Trank1, Trim9, Tspan7, Ttc3, Ttc8, Ttll11, Ttr, Ttyh1, Tusc3, Ubn2, Unc13c, Unc5c, Unc79, Utrn, Vat1l, Vcl,
Vmp1, Vti1b, Wipf3, Wwc1, Ypel2, Zc3h12c, Zdhhc14, Zeb1, Zfyve28, Zmat4, Zmynd8, Znrf1
